# GSE48812 9 V 10 SULFORAPHANE HUMAN

Organism: Homo sapiens
Source: Enrichr library RummaGEO DrugPerturbations 2025
Set type: genes differentially expressed after treatment with a drug or compound
Resource: https://rummageo.com/

Up-regulated or higher (629):
CAMK2G, CALU, SMARCA1, DENND3, PXDN, FRMD6, RRM2, SIRPA, DLG5, PARD3, CDH11, EPB41L3, SGCB, FERMT2, ACER3, VTI1B, CNTNAP1, PARP14, EIF2S1, SOS1, STK10, CCNJL, CLCF1, TMX1, APP,
SVIL, GPC6, DHDDS, WSCD1, OR2W3, RASSF8, TACSTD2, RAN, AFAP1, SNPH, SLIT2, EVC2, AKAP12, C2CD2, GPX8, YWHAZ, CCDC82, FZD4, LMO7, LDHA, EGLN1, SERPINE2, ETS1, HMGA2, DKK1,
RNASE7, SPHK1, PALM2AKAP2, ABLIM3, AURKA, MDFIC, FUT8, QKI, TERF1, KRT19, NIPA1, SAP30BP, C1orf174, IL13RA1, IDH3B, RAB34, DSTN, AFAP1L1, CDKN3, DCBLD2, NSFL1C, CBL, CD44, ERO1A, HLA-E,
PCDHGA5, DENND2A, KIF18B, MYL12A, NAA50, GLS2, PSEN1, H3-3B, PLPP3, CCDC9B, LRP12, TACC1, DNAJC9, SRGAP1, BTC, DESI2, COTL1, KNSTRN, MPG, TINAGL1, WNT5B, ACTR10, SCCPDH, FSTL1, C12orf75,
BCAR3, BUB1, DOCK4, GCLC, ATP6V1D, DNAJB6, ANKRD50, CTSA, OPN3, ATP6V1C1, ITGBL1, DYSF, RASSF3, EPB41L2, ERRFI1, SYNPO, SAAL1, VAPA, CRTAP, PTK2, PHLDB2, AKR1C1, LIF, AHNAK, SPRY4,
TMEM216, ZNF473, TNS3, ASAP2, CFL2, CMTM7, CD55, RSF1, STC2, FERMT1, VOPP1, KDM3A, NAV2, UPP1, PPARG, COL12A1, ARHGAP29, PRDM8, CXCL8, RABGEF1, RUNX1, ZFHX4, TRIB1, IPO5, TPM4,
PHF1, IGFBP4, EXT1, CAV1, SMIM3, SH2D3A, LRRK1, RNF139, RTN4, PDPR, ABI2, CCT5, PYGL, GLRX, ARF6, EPDR1, SIM2, ITGA3, CLIP4, NNT, MYCBP2, LAMB3, MIMS1, CTNND2, PDK4,
PHLDA1, HSPA2, NPEPPS, RNF182, MOK, ZYX, ADORA2B, UNC13D, TEAD2, PACC1, ASXL1, GAB2, SLC35F2, XK, RAB12, SPTBN1, TTLL11, EGFR, PDIA6, TMIE, DDX27, IFRD1, HERC4, EPHA2, MAST2,
SAMD4A, IRAK2, RHOBTB3, PTPN14, TES, BHLHE40, TEAD1, SMAGP, TMEM209, TMEM156, DPYSL3, PKP1, NAA30, MEF2C, JMJD6, HEXIM1, SWAP70, LTBP1, RBBP5, KDELR3, DUSP4, DUSP5, PTGER2, UBP1, SPRED2,
SLC12A4, CDH2, SMYD2, TGOLN2, HJURP, SERPINB5, CHN1, FKBP1A, EIF2AK2, USP12, SEPTIN10, INHBB, PRTFDC1, MAP3K20, PIGC, KLF5, GNG2, CCDC93, LAMB1, IKBIP, NQO1, TASOR, EPHB4, YAP1, MEMO1,
HP1BP3, SKIL, LOXL1, SPRY2, NDUFAB1, CHCHD3, P3H1, TGFB2, ZSWIM8, SRXN1, EIF4G2, CFH, EMC7, ARCN1, CORO1C, SLC6A6, NFE2L3, USP4, CLMP, AZIN1, ADCY8, MICOS10-NBL1, VEGFA, AK1, MYO7B,
GRAMD1B, AMIGO2, ERH, ATP8B2, SRGN, GNG11, CSTF2T, MPRIP, SPRED3, SERPINB7, WWC2, B4GALNT1, GOSR2, TANC2, UBE2C, NCAPG, SNAPC1, PLEKHF2, TRAM1, CYRIB, ZNF23, PPP3CA, GBE1, OSBPL10, SAMD8,
SH3KBP1, METTL13, WDR26, B2M, ACTN1, TNFRSF21, AXL, POLR3C, KCTD10, ZWINT, STK24, TBC1D31, TPGS1, PXMP2, SIPA1L1, DGKD, MICA, EBNA1BP2, DPY19L1, NPAS2, PRNP, SULF2, KAT6B, PLAU, PNMA1,
ANXA7, ITGA6, HOXA9, MZT1, MAN1A1, INHBA, PTPRK, CRIM1, PSMD1, POLR3A, IDH3A, ASPH, SATB1, LRATD1, NBPF1, GPD2, TMED9, COL6A3, TWSG1, CD109, DHX34, P4HA2, PTHLH, GPR176, PLEKHA2,
C6orf89, NES, GPR153, DDB1, JAK1, SERTAD2, NRBF2, TRIO, MSRB3, KITLG, AHNAK2, PXDC1, AMOTL2, TNPO3, SPOCK1, GALNT2, TBC1D8, CUEDC1, NCEH1, POLR1B, EIF3H, ACSL4, STK26, ELAVL2, TMEM200C,
KLF6, ANXA2, SEC24C, PALLD, FTSJ3, TRAM2, TFCP2, ANLN, RBM27, EHBP1L1, UBR4, CENPL, LRRC59, COMMD3-BMI1, KIRREL1, IKBKG, KRT80, RRP1B, PEG10, ADO, PRKCA, IL13RA2, SP100, CLPTM1, SORL1,
MYL12B, KRT7, PPP4R1, MRGBP, SLC20A1, POLR3G, ZBTB2, MKRN2, FGFR1, RUSC2, PKP2, NMT1, TM4SF1, KANK1, PTDSS1, DPF3, PPP2R5E, CNIH1, PNO1, SYNJ2, DOCK5, NOTCH2, KLF10, WNT5A, ANPEP,
GLRB, CREM, ZNF317, LAPTM4B, PDCD1LG2, SDC4, NOSIP, LUZP1, AGFG1, LHFPL2, TMEM131, FKBP9, TPM3, SOWAHC, MAP3K9, ARHGEF28, OSBPL3, TTPAL, TPD52, TRNP1, FNDC3B, AGAP1, EMC1, MAP4K4, SOX9,
TGFA, ITGB2, VCF1, THBS1, SSR3, MSH2, KIF23, COL4A2, PLOD2, SPATS2L, CALB1, PRKAB2, AP3M1, PRR11, MISP, CDCP1, GSDMD, ITGA2, SLC30A6, ZPR1, RND3, SUPV3L1, PLCB3, IL33, CCND1,
PAX6, MYO1B, KPNA1, PRRC2C, TGFBR2, UGDH, VANGL1, FOSL2, CLOCK, FXYD5, MCFD2, CASKIN2, AHR, ATXN7L3, KIF4A, MED10, CAP1, PLS3, SORCS2, MYOF, ALDH1A3, STK17A, TSPAN3, SERPINB8, NRP1,
CEP170, TNNC1, ANTXR1, P4HA1, GNB1, AMOTL1, ALCAM, ANXA5, PAQR5, CTSZ, EZR, GPATCH8, ALDH7A1, LAMC2, SH3GLB1, TPX2, SLITRK4, TMEM63A, EPAS1, EFTUD2, GPAT3, ZNF496, SIK3, THSD4, NCAPG2,
SLTM, MCAM, CAPN2, HYLS1, MMAB, WASHC2A, COL6A1, PLPP6, COL5A2, AP3S1, PIP4K2A, RRBP1, BLACAT1, CD59, FGFR1OP2, HEPHL1, RELT, HBEGF, DCAF4, ZNF185, TSPAN5, TXNRD1, SEC14L1, SLC39A9, TLK2,
SPIRE1, IQGAP1, ARPC2, AJUBA, NEFL, IGF2BP2, VCL, SMURF2, GPRC5A, DST, NR3C1, RBM19, ARL4A, SMAD3, MKRN1, SOX21, MAFF, ZFYVE26, NCOA3, FZD8, ZNF532, CEP15, RAP1B, SPAG9, SLC35D1,
STAT6, CUL2, NABP1, INAVA, SAR1A, MTHFD1, HRNR, FBXO34, HAS3, BACE2, TAC4, TMSB4X, SORT1, ADAMTS16, CCNY, NR2F1, MSN, COPA, ASAP1, TRMU, CKS1B, WNT9A, FLNB, KLHL20, CDK6,
TRIM16, FBN2, WWTR1, JAG1, PRSS3, VDAC2, SPTAN1, CTSC, H1-0, CDH19, TIMP2, BRSK1, IFFO2, PGM1, PPP1R18, ST6GAL2, MYEOV, ESYT2, SLC35B1, KLHL5, ITGB1, CTHRC1, CCNYL1, LOXL2, PIP4P2,
C1GALT1, TAGLN2, ETV5, STK38

Down-regulated or lower (1050):
AACS, AADAT, AARS1, AASS, ABAT, ABCA2, ABCA7, ABCB6, ABCC4, ABHD2, ABI3, ACACA, ACADSB, ACER2, ACLY, ACSL1, ACSM1, ACSM3, ACTR1B, ACY1, ADAM2, ADAMTS1, ADAMTS13, ADAP2, ADCY1,
ADGRG1, ADH1C, ADI1, ADRA2A, AFF3, AGGF1, AIDA, AIF1L, AJM1, AK7, AKAP1, AKR1A1, AKTIP, ALDH1B1, ALDH2, ALDH6A1, ALG2, ALG6, ALKBH6, ALPK3, AMACR, AMOT, ANAPC2, ANK3, ANKH,
ANKRD24, AOC3, AP1G1, AP1G2, AP1M2, AP3S2, APEH, APEX1, APOBEC3F, APTX, AQP3, AREG, ARFGAP3, ARFGEF3, ARG2, ARHGAP10, ARHGAP19, ARHGAP20, ARHGAP44, ARHGAP6, ARHGAP8, ARHGEF16, ARHGEF26, ARHGEF9, ARL3,
ARL6IP5, ARSD, ARSG, ARVCF, ARX, ASAH1, ASNS, ASPNAT, ASS1, ATOSA, ATP11A, ATP1B1, ATP2C2, ATP5F1A, ATP5F1C, ATP6V0A1, ATPAF1, ATPAF2, AUH, B4GALNT4, BABAM2, BAIAP3, BAMBI, BARD1, BBC3,
BBIP1, BBS2, BBS4, BCHE, BCKDHB, BCL6, BDH1, BECN1, BEND4, BEX2, BEX3, BICRAL, BLMH, BMX, BORCS7, BRD3, BTG1, C11orf71, C12orf57, C14orf132, C17orf75, C1orf21, C1orf210, C1RL, C2orf76,
CAB39L, CADPS2, CALD1, CALM3, CAMK2N1, CAMTA2, CAPN13, CARD14, CARD16, CARS2, CASC3, CASZ1, CBLN2, CBX5, CBX7, CCDC117, CCDC125, CCDC141, CCDC149, CCDC154, CCDC159, CCDC57, CCDC88C, CCNG1, CCNG2,
CCNI, CCT6B, CD163L1, CD27, CD9, CDC42BPG, CDHR5, CDK10, CDK19, CDK20, CDPF1, CDYL2, CEBPA, CEBPG, CECR2, CELF6, CELSR2, CENPN, CES2, CFAP263, CGN, CGNL1, CHAC1, CHCHD7, CHD3,
CHDH, CHPT1, CIRBP, CISD3, CKMT1A, CLBA1, CLCN3, CLDN7, CLMN, CLN5, CLN8, CLSTN1, CLYBL, CMTM4, CNDP2, CNGB3, CNKSR2, CNKSR3, CNOT7, CNTNAP2, CNTNAP4, COBL, COBLL1, COG4, COL4A5,
COLEC12, COMMD10, COMT, COPG2, COQ3, COQ7, COQ8A, COQ8B, CORO2A, CPE, CPEB3, CRACD, CRACR2B, CREB3L4, CREBL2, CRISP3, CRYL1, CSMD1, CSPG5, CTC1, CTDSPL, CTNNA1, CTPS2, CTSH, CUEDC2,
CXADR, CYB5A, CYB5D1, CYB5D2, CYFIP2, CYP11A1, CYP2C18, CYP2C19, CYP39A1, CYP4V2, CYRIA, D2HGDH, DAZAP1, DAZAP2, DBT, DCAF11, DCAF12, DCAF16, DCAF6, DCP1B, DCXR, DDC, DDI2, DDX17, DDX28,
DECR2, DEFB132, DEGS1, DENND1C, DEPTOR, DGKQ, DGLUCY, DHFR, DHRS13, DHRS2, DHRS7, DHX58, DMAC2L, DNAAF3, DNAH5, DOLPP1, DOP1B, DRC4, DSC3, DTNB, DTWD2, DUS1L, DUSP16, DUSP8, EARS2,
EBF3, ECH1, ECI1, EDA, EFCAB12, EFCC1, EFNA1, EFNA5, EFNB2, EHF, EHMT1, EIF4B, ELFN1, ELL3, ELMO3, ELOVL5, ELOVL7, EMC9, ENDOD1, ENO3, ENOPH1, ENTPD4, ENTPD5, ENTR1, ENTREP2,
EPB41, EPB41L4B, EPHA10, EPHA3, EPHA6, EPHX2, EPPK1, ERBB2, ERBB3, ERLIN2, ESRP2, ETFA, ETV1, EXOSC2, F8A2, F8A3, FA2H, FAF1, FAM114A1, FAM117B, FAM120C, FAM174B, FAM219B, FAM234B, FAM86B1,
FANCF, FBXL17, FBXO25, FBXW4, FCGBP, FCSK, FDFT1, FECH, FHDC1, FKBP10, FKBP5, FNIP2, FOCAD, FOLH1, FOXA1, FOXN1, FOXO3, FOXRED2, FRAT2, FRY, FYRD1, FZD5, FZR1, G3BP2, GABRA3,
GABRB3, GALNT11, GALNTL6, GALT, GARS1, GASK1B, GATA2, GATD3, GCAT, GCNT1, GCSH, GDI2, GDPD1, GEMIN8, GGA1, GGCT, GHR, GK, GLB1L2, GLYAT, GLYATL1, GNG7, GNMT, GOLGA1, GOLM1,
GOLPH3, GPR158, GPRASP2, GPRIN2, GPT, GPT2, GREB1, GRHL2, GRID1, GRK3, GSE1, GSR, GSTA1, GTF2H2, GTF2H2C, GTF3C6, GUCY1A1, GUCY1B1, H1-2, H6PD, HACD3, HADH, HAGHL, HAUS5, HDAC6,
HEBP2, HERC3, HERPUD1, HGD, HID1, HIKESHI, HINT2, HIRIP3, HIVEP1, HLA-DMA, HLA-DMB, HMG20B, HMGCR, HMGCS2, HNRNPK, HOGA1, HOMER2, HOOK2, HPR, HPS4, HSD11B2, HSD17B4, HSD3B7, HSPA12A, HSPA5,
HTR2C, ICA1, IDH1, IDH2, IFT122, IFT140, IFT38, IFT70A, IGF1, IGF1R, IGF2R, IGFBP2, IGSF9B, IL1R1, IMPACT, INCA1, INSIG1, INTS10, IRF6, IRX3, IRX4, IRX5, ISX, IYD, JAG2,
JDP2, JUP, KAT2A, KATNIP, KBTBD3, KBTBD6, KBTBD7, KCNH8, KCNN2, KCNQ1, KCNS3, KDM5D, KDM6A, KDM6B, KIAA0319L, KIAA1217, KIAA1671, KIF24, KIF5C, KLF9, KLHDC9, KLHL1, KLHL35, KLK15, KMT5C,
KNOP1, KRT6C, KRTAP11-1, LAMC1, LDHD, LENG9, LETM1, LGI2, LIMCH1, LIN7A, LINGO4, LITAF, LMBR1L, LMBRD1, LMNB1, LOC102724560, LONP2, LONRF1, LPAR3, LPIN1, LPP, LRBA, LRIG1, LRIG3, LRRC23,
LRRC51, LRRN1, LRSAM1, LTBP4, LTF, LYPLA1, LYPLAL1, MAF, MAGEA1, MAGEA10, MAGEA12, MAGEA2B, MAGEA3, MAGEA4, MAGEA6, MAGEC2, MAGEF1, MAML3, MAN1B1, MANSC1, MAOA, MAP7, MAPK4, MARS2, MARVELD2,
MARVELD3, MAT1A, MATCAP1, MB, MBOAT2, MCCC1, MCCC2, MCF2L, MDH1B, MDM2, METAP2, METTL27, MFAP3L, MFSD11, MID1IP1, MIER2, MIGA2, MIMS2, MIPEP, MLLT3, MLLT6, MLXIPL, MMAB, MMP15, MMUT,
MOAP1, MOGAT2, MPC2, MPHOSPH6, MPP2, MPP3, MPV17L, MRFAP1, MRPL15, MRPS14, MRPS27, MRRF, MRTFB, MTARC1, MTERF4, MTG1, MTMR9, MXI1, MYBPC1, MYH10, MYLIP, MYO15B, MYO19, MYO5C, MYO6,
MYRIP, NAAA, NAALADL2, NACA, NAGLU, NAP1L1, NAT14, NCAM2, NDN, NDRG2, NDUFS2, NECAP1, NECTIN4, NEDD4L, NEIL2, NEK8, NEO1, NETO1, NIPSNAP3A, NKX3-1, NLN, NLRP2, NLRP4, NLRX1, NOLC1,
NOXA1, NPDC1, NPIPA2, NPR2, NRARP, NREP, NSMAF, NT5DC1, NUDT16, NUDT16L1, NUDT18, NUDT19, NUDT2, NUDT4, NUDT9, NUP88, NUP93, NUPR1, NXF2, OAZ3, OCIAD1, ODF2, OGDHL, OMA1, OOEP,
OPRK1, OR51E1, OR5B2, OSBP, OSTF1, PABIR1, PACSIN1, PACSIN2, PAGE1, PARP10, PAX1, PCCB, PCDHB5, PCDHB6, PCGF3, PCK2, PCMTD1, PCSK4, PCYT2, PDE3B, PDHB, PDHX, PDK3, PDXDC1, PDZRN3,
PERCC1, PERP, PEX10, PEX11G, PGAP3, PGC, PGM2, PHAF1, PHF10, PHF12, PHGDH, PHKB, PICK1, PIERCE1, PIEZO1, PIGS, PIGV, PIK3CB, PIK3IP1, PIK3R1, PIK3R3, PITPNA, PLA2G2A, PLA2G4F, PLA2G5,
PLA2G6, PLEKHB1, PLEKHH1, PLEKHH3, PLGRKT, PLPP1, PLPP5, PLPP6, PLXDC2, PMEL, PNMA3, PODXL2, POMK, POTEC, POTEI, PPA2, PPFIA2, PPFIBP2, PPM1H, PPM1K, PPP1R7, PPP2R2A, PPP2R2C, PPP3CA, PPY,
PRAME, PRIMA1, PRKACB, PRKAR2B, PRKD1, PRMT6, PRMT7, PROC, PROM2, PRRT1B, PSAT1, PSCA, PSD4, PTCH1, PTEN, PTK2B, PTPN18, PTPN6, PWWP3A, PYCR1, RAB11A, RAB11FIP4, RAB25, RAB29, RAB2A,
RAB6B, RABGAP1, RAD23B, RALGDS, RAP1GAP2, RASEF, RASSF3, RBL2, RBM47, RDH11, REPS2, RETREG1, RFK, RFPL2, RFX5, RFX6, RFXAP, RGL2, RHBDD3, RHBDF1, RHOB, RHOU, RHPN2, RIMS1, RINL,
RIPOR2, RLN1, RLN2, RNASET2, ROGDI, RPF2, RPL10L, RPL22L1, RPL26, RPL34, RPS27L, RPS3A, RPS4Y1, RPS6KA2, RSKR, RSPH1, RTL10, RUVBL1, RWDD2A, RXRA, SACK1F, SACK1G, SARAF, SARM1, SASH1,
SCARB2, SCD, SCNN1A, SDR9C7, SDSL, SEC11C, SEC23B, SEL1L3, SELENBP1, SELENOP, SEMA3G, SERINC5, SESN1, SESN3, SETBP1, SETD6, SETDB2, SFTPA2, SFXN2, SH3BP2, SH3GLB2, SHMT1, SHROOM2, SHROOM3, SHTN1,
SIL1, SIPA1L2, SLAIN1, SLC11A2, SLC12A7, SLC12A8, SLC16A6, SLC19A2, SLC22A10, SLC22A23, SLC22A3, SLC25A10, SLC25A33, SLC25A37, SLC25A45, SLC26A1, SLC2A12, SLC30A4, SLC31A1, SLC37A4, SLC38A1, SLC43A1, SLC44A1, SLC44A4, SLC45A3,
SLC46A1, SLC49A3, SLC4A4, SLC66A3, SLC6A19, SLC7A2, SLC9A2, SLCO2A1, SLITRK3, SMAD9, SMARCE1, SMCO4, SMDT1, SMIM14, SMOC2, SMPDL3B, SNAP29, SNAPC4, SNED1, SNN, SNRPN, SNUPN, SOAT2, SORBS2, SORD,
SOWAHB, SP8, SPAG7, SPATA13, SPATA18, SPATA20, SPATA31H1, SPECC1L, SPIN2B, SPOCK2, SPPL2B, SPRYD4, SPTBN5, SRCIN1, SRD5A3, SREBF1, SREBF2, SRSF8, SSBP3, SSX4, ST13, STAT3, STAT5B, STEAP1, STEAP2,
STK36, STK39, STX17, STX3, STYXL2, SUGP2, SULT1A1, SUMF2, SUOX, SURF6, SVIP, SYT4, SYTL1, TAF7, TAF9, TAFA4, TANC1, TARS3, TBC1D30, TBX10, TC2N, TCAF1, TCAIM, TCEA1, TCEAL8,
TCF25, TCP1, TDRP, TECPR1, TEF, TERT, TET3, TGM3, THEM4, THNSL1, THNSL2, THRB, THTPA, TIGD2, TIMELESS, TK2, TKFC, TLCD1, TLCD3A, TM7SF2, TMEFF2, TMEM125, TMEM134, TMEM141, TMEM144,
TMEM184A, TMEM184C, TMEM187, TMEM33, TMEM54, TMEM63C, TMEM68, TMEM80, TMEM87A, TMEM8B, TMEM97, TMOD2, TMPRSS2, TMT1A, TMTC4, TNFRSF10D, TNFRSF19, TNFSF13, TNFSF15, TNKS, TNRC6B, TNRC6C, TOMM20, TOX3, TP53,
TP53INP1, TP53INP2, TP53TG3F, TPD52L1, TPM1, TPRN, TRAF4, TRAPPC13, TRIM36, TRIM49D2, TRIM68, TRPM4, TRPV6, TSC2, TSPAN1, TSPAN14, TSPYL1, TSPYL4, TSTD1, TTC19, TTC39B, TTC6, TTLL1, TUB, TXNDC11,
TXNRD2, UAP1, UAP1L1, UBE2E2, UBN2, UGT2B11, ULBP1, ULK3, UNC13B, UNKL, UQCRC2, USP18, USP32, USP43, USP54, USP9Y, UTY, UVSSA, VIPR1, VPS25, VPS35L, VPS37A, VWF, WARS1, WARS2,
WASF3, WASHC3, WDR18, WDR45, WDR72, WDR81, WDR90, WNK2, WNK3, WTAP, WWC1, WWP2, XAGE1A, XBP1, ZACN, ZBED1, ZBED3, ZBTB37, ZBTB42, ZBTB45, ZFHX3, ZFP28, ZG16B, ZIK1, ZMYND8,
ZNF207, ZNF229, ZNF232, ZNF239, ZNF253, ZNF274, ZNF32, ZNF385B, ZNF429, ZNF502, ZNF506, ZNF568, ZNF585A, ZNF595, ZNF648, ZNF714, ZNF737, ZNF747, ZNF76, ZNF790, ZNF793, ZNF829, ZNF93, ZPLD1, ZXDC

Study: GSE48812
